Organism: Homo sapiens
Source: Harmonizome dataset Tahoe Therapeutics Tahoe 100M Perturbation Atlas
Set type: drug perturbation
Association: gene-drug perturbation associations by differential expression of gene following drug perturbation
Measurement: gene expression by RNA-seq

Increased expression (100):
IGF2 AKAP12 MT2A GPC3 SERPINE1 APOA2 SERPINA1 GAPDH TPT1 RPS12 RPL11 RPS6 RPL37A RPS8 RPLP1 PABPC1 C3 TMSB10 RPS24 RPS19 RPL23 RPL12 RPS27A APOE FTL
SERPINA3 RPS29 RPLP2 TM4SF1 RPL26 RPS25 TF HMGA1 RPL31 RPS21 SLC38A2 RPL5 ISG15 RPS3 ENO1 RACK1 RPS23 SDC4 PDGFB PTMA RPL9 RPL32 AMBP APOA1 MARCKS
RPL19 RPL34 AHSG RPL37 RNASET2 TIMP1 RPS14 RPL13A S100A9 HSP90AB1 RPS13 RPL28 IFI6 PGK1 FRMD5 DDIT4 LOC112694756 GNAS RPS17 RPL35A RPL10A EEF2 PKM B2M PRRC2C
RPL36 RPL17-C18orf32 RPS5 HSP90B1 RPLP0 TPM4 LYZ RPL38 RPL18 PERP PTPRF RPS10 RPS16 RPL7A HNRNPA1 NPR2 ACTG1 RPL8 EIF2AK2 ANGPTL8 RPL7 NACA HLA-A RPL36A IFITM1

Decreased expression (100):
- PLCB1 (phospholipase C beta 1)
- ERRFI1 (ERBB receptor feedback inhibitor 1)
- SAMD4A (sterile alpha motif domain containing 4A)
- FNDC3B (fibronectin type III domain containing 3B)
- GPC6 (glypican 6)
- LRMDA (leucine rich melanocyte differentiation associated)
- APOB (apolipoprotein B)
- ROBO1 (roundabout guidance receptor 1)
- HIVEP2 (HIVEP zinc finger 2)
- MAGI2 (membrane associated guanylate kinase, WW and PDZ domain containing 2)
- FN1 (fibronectin 1)
- LRRTM4 (leucine rich repeat transmembrane neuronal 4)
- RALGAPA2 (Ral GTPase activating protein catalytic subunit alpha 2)
- GBE1 (1,4-alpha-glucan branching enzyme 1)
- NEDD4L (NEDD4 like E3 ubiquitin protein ligase)
- DOCK4 (dedicator of cytokinesis 4)
- DST (dystonin)
- MAN1A1 (mannosidase alpha class 1A member 1)
- SNTB1 (syntrophin beta 1)
- DTNA (dystrobrevin alpha)
- EXT1 (exostosin glycosyltransferase 1)
- PLOD2 (procollagen-lysine,2-oxoglutarate 5-dioxygenase 2)
- PDLIM5 (PDZ and LIM domain 5)
- VCL (vinculin)
- AHR (aryl hydrocarbon receptor)
- NRIP1 (nuclear receptor interacting protein 1)
- ATXN1 (ataxin 1)
- CRIM1 (cysteine rich transmembrane BMP regulator 1)
- ITGAV (integrin subunit alpha V)
- BIRC6 (baculoviral IAP repeat containing 6)
- SOX5 (SRY-box transcription factor 5)
- ITPR2 (inositol 1,4,5-trisphosphate receptor type 2)
- KIF21A (kinesin family member 21A)
- LCOR (ligand dependent nuclear receptor corepressor)
- ASCC3 (activating signal cointegrator 1 complex subunit 3)
- PTPRK (protein tyrosine phosphatase receptor type K)
- PKP4 (plakophilin 4)
- ELL2 (elongation factor for RNA polymerase II 2)
- GLS2 (glutaminase 2)
- AFDN (afadin, adherens junction formation factor)
- ASAP1 (ArfGAP with SH3 domain, ankyrin repeat and PH domain 1)
- PTPRM (protein tyrosine phosphatase receptor type M)
- MED13L (mediator complex subunit 13L)
- FAM135A (family with sequence similarity 135 member A)
- NR3C1 (nuclear receptor subfamily 3 group C member 1)
- RERE (arginine-glutamic acid dipeptide repeats)
- ITGA1 (integrin subunit alpha 1)
- KDM4C (lysine demethylase 4C)
- ITGB1 (integrin subunit beta 1)
- TBL1XR1 (TBL1X/Y related 1)
- MYO1B (myosin IB)
- MAML2 (mastermind like transcriptional coactivator 2)
- CDKAL1 (CDKAL1 threonylcarbamoyladenosine tRNA methylthiotransferase)
- CHST15 (carbohydrate sulfotransferase 15)
- ZFAND3 (zinc finger AN1-type containing 3)
- RYBP (RING1 and YY1 binding protein)
- CTNNA1 (catenin alpha 1)
- LPP (LIM domain containing preferred translocation partner in lipoma)
- WWC2 (WW and C2 domain containing 2)
- INTS6 (integrator complex subunit 6)
- STK17A (serine/threonine kinase 17a)
- RB1CC1 (RB1 inducible coiled-coil 1)
- ARIH1 (ariadne RBR E3 ubiquitin protein ligase 1)
- KDM6A (lysine demethylase 6A)
- QKI (QKI, KH domain containing RNA binding)
- PSME4 (proteasome activator subunit 4)
- LMCD1 (LIM and cysteine rich domains 1)
- LRBA (LPS responsive beige-like anchor protein)
- SOD2 (superoxide dismutase 2)
- ADGRG6 (adhesion G protein-coupled receptor G6)
- SVIL (supervillin)
- IMMP2L (inner mitochondrial membrane peptidase subunit 2)
- VMP1 (vacuole membrane protein 1)
- DSPP (dentin sialophosphoprotein)
- IL6ST (interleukin 6 cytokine family signal transducer)
- SKIL (SKI like proto-oncogene)
- ASXL1 (ASXL transcriptional regulator 1)
- ACTR3 (actin related protein 3)
- RAD51B (RAD51 paralog B)
- FAT1 (FAT atypical cadherin 1)
- IGF2BP2 (insulin like growth factor 2 mRNA binding protein 2)
- SPTBN1 (spectrin beta, non-erythrocytic 1)
- GMDS (GDP-mannose 4,6-dehydratase)
- JMJD1C (jumonji domain containing 1C)
- PICALM (phosphatidylinositol binding clathrin assembly protein)
- MAP4K4 (mitogen-activated protein kinase kinase kinase kinase 4)
- SMAD3 (SMAD family member 3)
- MBNL3 (muscleblind like splicing regulator 3)
- SPDYA (speedy/RINGO cell cycle regulator family member A)
- ZHX2 (zinc fingers and homeoboxes 2)
- TAS2R14 (taste 2 receptor member 14)
- MALRD1 (MAM and LDL receptor class A domain containing 1)
- NABP1 (nucleic acid binding protein 1)
- MYO6 (myosin VI)
- PATJ (PATJ crumbs cell polarity complex component)
- FOXO3 (forkhead box O3)
- TRMT11 (tRNA methyltransferase 11)
- SIK3 (SIK family kinase 3)
- EPS8 (EGFR pathway substrate 8, signaling adaptor)
- HS2ST1 (heparan sulfate 2-O-sulfotransferase 1)

Gene set: Dexmedetomidine_HepG2/C3A
Dexmedetomidine perturbation in HepG2/C3A cell line (Tahoe Therapeutics)
